Gene list: AA-99-OX27_0.01uM
Species: Homo sapiens
Database: Harmonizome dataset NIBR DRUG-seq U2OS MoA Box Gene Expression Profiles
Description: Dose=0.01uM, Tolnaftate, Fungal Squalene Monooxygenase Inhibitors targeting SQLE (Novartis, 5510)
Link: https://pubchem.ncbi.nlm.nih.gov/compound/5510
Set type: drug perturbation
Association: gene-drug perturbation associations by differential expression of gene following drug perturbation
Measurement: gene expression by RNA-seq

Increased expression (1):
- RPL31 (ribosomal protein L31)
